# CRCGN010_HEPG2_24H:F01

Organism: Homo sapiens
Source: Harmonizome dataset Carcinogenome Chemical Perturbation Carcinogenicity Signatures
Set type: small molecule perturbation
Association: gene-small molecule perturbation associations by differential expression of gene following small molecule perturbation
Measurement: gene expression by L1000 assay

1-nitrosoazocane 21.1 um perturbation at 24 h in HEPG2 (Carcinogenome)

Increased expression (20):
- CCL2 (C-C motif chemokine ligand 2)
- PMM2 (phosphomannomutase 2)
- PRR15L (proline rich 15 like)
- IKZF1 (IKAROS family zinc finger 1)
- UBQLN2 (ubiquilin 2)
- CSK (C-terminal Src kinase)
- PHKA1 (phosphorylase kinase regulatory subunit alpha 1)
- NOSIP (nitric oxide synthase interacting protein)
- NOTCH1 (notch receptor 1)
- RRS1 (regulator of ribosome synthesis 1)
- MEST (mesoderm specific transcript)
- CIAO3 (cytosolic iron-sulfur assembly component 3)
- CHMP6 (charged multivesicular body protein 6)
- HSPA8 (heat shock protein family A (Hsp70) member 8)
- SLC75A1 (solute carrier family 75 member 1)
- ZFP36 (ZFP36 zinc finger CCCH-type)
- USP6NL (USP6 N-terminal like)
- CCNA1 (cyclin A1)
- LCN2 (lipocalin 2)
- H2BC21 (H2B clustered histone 21)

Decreased expression (13):
- CCNB2 (cyclin B2)
- ZNF586 (zinc finger protein 586)
- FBXL12 (F-box and leucine rich repeat protein 12)
- LDHD (lactate dehydrogenase D)
- PKIG (cAMP-dependent protein kinase inhibitor gamma)
- SLC35F2 (solute carrier family 35 member F2)
- BLCAP (BLCAP apoptosis inducing factor)
- CD320 (CD320 molecule)
- FBXO7 (F-box protein 7)
- MAPK13 (mitogen-activated protein kinase 13)
- SCCPDH (saccharopine dehydrogenase (putative))
- OXA1L (OXA1L mitochondrial inner membrane insertase)
- FAH (fumarylacetoacetate hydrolase)
